Gene set: CP21R7_CHP-212
Species: Homo sapiens
Database: Harmonizome dataset Tahoe Therapeutics Tahoe 100M Perturbation Atlas
Description: CP21R7 perturbation in CHP-212 cell line (Tahoe Therapeutics)
Set type: drug perturbation
Association: gene-drug perturbation associations by differential expression of gene following drug perturbation
Measurement: gene expression by RNA-seq

Increased expression (100):
IGF2 VIM VCL RPL23 GAPDH EXT1 PTMA AKAP12 ACTG1 HSPA5 MYCN HSP90AB1 LRFN5 FTL RPLP1 EEF2 LSAMP TPT1 RPL19 RPS6 ZSWIM6 EIF1 TLE4 RPL35A EGR1
RPL34 IER3 TMSB10 HSP90AA1 RPS3 HSP90B1 RBMS3 PTPRK PKM COL3A1 TCF7L2 LMNA TPM4 SIK2 RAB7A PACS1 RACK1 HNRNPC NAP1L1 KLF6 KPNB1 COL4A5 TIMP3 VMP1 B2M
CACNA2D1 HSPD1 MSI2 GLCCI1 COL1A1 RNF213 MARCKS GULP1 SLIT2 NME2 MYO6 RPS24 ZBTB20 RPS27A RPS19 RPL17-C18orf32 TPM1 RPL31 ARID4B THSD4 GNAS FAM107B RPL32 LOC112694756 TOMM20
CALD1 RPLP0 TOP2A RPS27 RPL36 FTH1 RASSF8 RPL26 TPI1 PLPP1 CTNND1 FERMT2 DNM3 RIGI ARIH1 EIF4A1 RPS14 POTEF LOC102724023 NALF1 LPP ADAMTS1 NPAS2 PDE10A NUCKS1

Decreased expression (100):
DDX1, GBE1, ITPRID2, LPIN1, DPH6, FNDC3B, SCN9A, PHF21A, NAMPT, RPTOR, LIMS1, ANO6, MARCHF7, PELI1, CLTC, NFAT5, RPS2, KCNT2, ZC3H11A, PLCB4, SMARCC1, FAM13A, PCTP, RTN4, DSCAM,
GPCPD1, PTEN, AGAP1, ANK2, MAGI2, CDH10, CDK19, NKTR, TNKS2, XPO1, ADARB1, LRPPRC, MBTD1, SPRED1, DDX6, ACTR2, PARP14, ADAR, DST, PCBP2, EPRS1, NBAS, PEAK1, RNF150, INSIG2,
TRIM33, GPC5, RBMX, DHX9, PAPOLA, MAPK1IP1L, INTU, PPFIBP1, SCAF11, SYNCRIP, CEP95, PIBF1, CDC42BPA, PRTG, CSNK1A1, ZNRF1, RBM20, RO60, TCERG1, ADGRG6, EPAS1, SLC5A3, PPME1, EYA1, ZNF148,
CHD1L, SOS1, ZNF451, ARRDC3, H1-4, PUM2, GIGYF2, HAND2, EDEM3, PIK3C3, ZC3H15, RARS1, PAWR, VPS13C, CEP170, ITFG1, TNRC6A, CWC27, CRYBG3, HMGA2, PFKP, UBA2, APPBP2, FKBP1A, GSK3B
